Set: Ponatinib_A-427
Species: Homo sapiens
Database: Harmonizome dataset Tahoe Therapeutics Tahoe 100M Perturbation Atlas
Description: Ponatinib perturbation in A-427 cell line (Tahoe Therapeutics)
Set type: drug perturbation
Association: gene-drug perturbation associations by differential expression of gene following drug perturbation
Measurement: gene expression by RNA-seq

Increased expression (100):
NLGN1, DST, SEMA3A, GAPDH, PABPC1, ROBO2, TENM3, TPT1, NAP1L1, ERO1A, HSPB1, CALR, MTHFD2, ERBB4, CNRIP1, EHBP1, ENO1, HSP90B1, HNRNPA2B1, PEG10, CANX, HSPA9, SPTBN1, HMGA1, LPP,
LDHA, RPS8, EEF1G, AHNAK, RNF213, KLF6, IFIH1, MDM2, SCD, KPNB1, LRRTM4, RPL35A, TPM4, ANXA1, GANAB, STAT3, CRISPLD1, MYL6, PTMA, POLR2A, RPL26, HSPA5, HDAC9, TPM3, MAP1B,
HELB, AGAP1, HNRNPA1, RPL6, FSTL5, CTNNA1, ARL6IP1, ETV6, NR5A2, BPTF, RPL13A, TNFRSF10B, RACK1, VASP, GFPT1, EIF2S2, EPHA5, ACTG1, RPS27A, TOP2A, SPTSSA, NSD2, SBNO1, NEBL, TPI1,
DSCAM, HNRNPK, RPS3, YAP1, OLR1, S100A10, MYL12A, ARID1B, EIF4B, RPL23, BCL6, PCBP2, KSR2, GOLGB1, PITPNC1, MKI67, TIMP2, NR4A1, CARS1, ADIPOR2, ANKRD28, SMC4, GNB1, EIF3A, CEP112

Decreased expression (100):
- AREG (amphiregulin)
- DCBLD2 (discoidin, CUB and LCCL domain containing 2)
- HSP90AA1 (heat shock protein 90 alpha family class A member 1)
- ITGB1 (integrin subunit beta 1)
- BIRC3 (baculoviral IAP repeat containing 3)
- TXNRD1 (thioredoxin reductase 1)
- UAP1 (UDP-N-acetylglucosamine pyrophosphorylase 1)
- ERRFI1 (ERBB receptor feedback inhibitor 1)
- CCNL1 (cyclin L1)
- NPM1 (nucleophosmin 1)
- NDUFV2 (NADH:ubiquinone oxidoreductase core subunit V2)
- SERPINB2 (serpin family B member 2)
- STARD4 (StAR related lipid transfer domain containing 4)
- TMEM41B (transmembrane protein 41B)
- CCT4 (chaperonin containing TCP1 subunit 4)
- MGAT4C (MGAT4 family member C)
- RTN4 (reticulon 4)
- CELF2 (CUGBP Elav-like family member 2)
- NFAT5 (nuclear factor of activated T cells 5)
- CPOX (coproporphyrinogen oxidase)
- EGLN1 (egl-9 family hypoxia inducible factor 1)
- IPO7 (importin 7)
- JMJD1C (jumonji domain containing 1C)
- PHLDA1 (pleckstrin homology like domain family A member 1)
- LUC7L3 (LUC7 like 3 pre-mRNA splicing factor)
- ATP5F1B (ATP synthase F1 subunit beta)
- RPS2 (ribosomal protein S2)
- RPLP1 (ribosomal protein lateral stalk subunit P1)
- NEK7 (NIMA related kinase 7)
- TFPI (tissue factor pathway inhibitor)
- SEMA3C (semaphorin 3C)
- RBM39 (RNA binding motif protein 39)
- TSC22D2 (TSC22 domain family member 2)
- ADAM17 (ADAM metallopeptidase domain 17)
- ANKRD12 (ankyrin repeat domain 12)
- PUM2 (pumilio RNA binding family member 2)
- CMSS1 (cms1 ribosomal small subunit homolog)
- PPP2R2A (protein phosphatase 2 regulatory subunit Balpha)
- EDN1 (endothelin 1)
- CCN2 (cellular communication network factor 2)
- SLC2A3 (solute carrier family 2 member 3)
- DDX5 (DEAD-box helicase 5)
- RRM2 (ribonucleotide reductase regulatory subunit M2)
- WDR43 (WD repeat domain 43)
- CDK17 (cyclin dependent kinase 17)
- OXR1 (oxidation resistance 1)
- ADGRG6 (adhesion G protein-coupled receptor G6)
- MMP12 (matrix metallopeptidase 12)
- GART (phosphoribosylglycinamide formyltransferase, phosphoribosylglycinamide synthetase, phosphoribosylaminoimidazole synthetase)
- CCT6A (chaperonin containing TCP1 subunit 6A)
- BIRC2 (baculoviral IAP repeat containing 2)
- RB1CC1 (RB1 inducible coiled-coil 1)
- GSK3B (glycogen synthase kinase 3 beta)
- DKK1 (dickkopf Wnt signaling pathway inhibitor 1)
- COG5 (component of oligomeric golgi complex 5)
- SMURF2 (SMAD specific E3 ubiquitin protein ligase 2)
- CAMKMT (calmodulin-lysine N-methyltransferase)
- MATR3 (matrin 3)
- NIPBL (NIPBL cohesin loading factor)
- XPO1 (exportin 1)
- MARCHF4 (membrane associated ring-CH-type finger 4)
- FTL (ferritin light chain)
- CARD16 (caspase recruitment domain family member 16)
- DIAPH1 (diaphanous related formin 1)
- AP3S1 (adaptor related protein complex 3 subunit sigma 1)
- RAB10 (RAB10, member RAS oncogene family)
- RPL4 (ribosomal protein L4)
- EIF4G2 (eukaryotic translation initiation factor 4 gamma 2)
- CNOT2 (CCR4-NOT transcription complex subunit 2)
- KRR1 (KRR1 small subunit processome component)
- ATP2C1 (ATPase secretory pathway Ca2+ transporting 1)
- ATAD2B (ATPase family AAA domain containing 2B)
- KMT2E (lysine methyltransferase 2E (inactive))
- ETNK1 (ethanolamine kinase 1)
- PTMS (parathymosin)
- RBM25 (RNA binding motif protein 25)
- ATP11A (ATPase phospholipid transporting 11A)
- SLC38A2 (solute carrier family 38 member 2)
- TEAD1 (TEA domain transcription factor 1)
- TNPO1 (transportin 1)
- NKTR (natural killer cell triggering receptor)
- VMP1 (vacuole membrane protein 1)
- THOC1 (THO complex subunit 1)
- CEP192 (centrosomal protein 192)
- HSPD1 (heat shock protein family D (Hsp60) member 1)
- HSPA4 (heat shock protein family A (Hsp70) member 4)
- KMT2C (lysine methyltransferase 2C)
- PSME4 (proteasome activator subunit 4)
- MAP3K2 (mitogen-activated protein kinase kinase kinase 2)
- BIRC6 (baculoviral IAP repeat containing 6)
- THOC2 (THO complex subunit 2)
- MAP3K14 (mitogen-activated protein kinase kinase kinase 14)
- CHD1 (chromodomain helicase DNA binding protein 1)
- BTG3 (BTG anti-proliferation factor 3)
- RAPGEF6 (Rap guanine nucleotide exchange factor 6)
- TAF1D (TATA-box binding protein associated factor, RNA polymerase I subunit D)
- GPHN (gephyrin)
- PPP4R1 (protein phosphatase 4 regulatory subunit 1)
- DHX15 (DEAH-box helicase 15)
- RALGAPA1 (Ral GTPase activating protein catalytic subunit alpha 1)
